Decreased drug resistance in A-549, 4-Nitroquinoline N-oxide (NQO)
Homo sapiens, BioGRID ORCS

KO of hit genes results in increased sensitivity to NQO

Cells: A-549 (Lung Cancer Cell Line)
Setup: Drug Exposure, 10 Days, 4-Nitroquinoline N-oxide (NQO)
Phenotype: response to chemicals
Library: GECKO (CRISPRn, knockout, Cas9)
Format: Pool, negative selection
Genes scored: 228
Analysis: RIGER
Study: Tian M (2023), PMID 36584827

Hits (228):
LMBR1L, BTNL8, MYO3B, NF2, NUCB1, SMOX, LILRA5, JCAD, NUDT1, ZNF534, MMADHC, ZNF624, FIGN, MARK2, MMD2, SLC9B1, RUNX1T1, DNM2, FCAR, P4HTM, FZR1, DDHD1, MEI1, ERCC1, FHIP1B,
VLDLR, PRKN, PPP1R16A, VIP, ESM1, SLC39A11, KAZN, PHF21B, PPP1R3C, SEZ6L, TRO, TAOK3, RASL10B, ENTPD1, DHRS1, SLC26A3, SORBS1, ADAM15, OR6K2, HSD17B10, DSCAML1, DNAJB6, KLHL1, TMEM63C, NR3C1,
TREM1, AURKC, ZMYND8, NRP1, PHLDB2, ETV4, ZER1, NTAN1, ACACB, MYLK, ARHGAP25, NR1I3, MTERF1, WLS, N4BP3, WIPI1, NT5DC2, ENG, LMTK1, PRR29, SLC27A4, UBAC1, GTF3C5, TLR10, BRD2,
SNX18, CCT6A, PDHA1, RBFA, SRGAP3, GABARAPL1, OPCML, MAGED1, KRT26, H3-3A, EHMT1, PABPC1L, NXNL2, NHERF4, CSTA, FBXL6, NEMP2, CASP10, SPEF2, PEX5L, ABCB4, LUM, PDE9A, INPP5K, LRTM1,
NNMT, RAB11A, PDE1A, SEMA7A, BLK, MUC1, STON1-GTF2A1L, F2, CSKMT, SIAE, EXOSC7, CNBP, LAG3, PLEKHG5, ELOF1, U2AF1L4, KLHDC2, ATN1, NRDC, NPR1, IL1R1, TRMT2A, CACFD1, CLDN1, PAM,
SPANXN5, TNR, KLK11, ZNF432, IL18RAP, SP110, SLC6A6, WFDC2, IQCE, DPF1, NHSL3, ALDOB, NSMAF, CCM2, ZNF81, MAPKBP1, HNRNPCL1, CLDN7, IGFALS, CXXC4, FBLN5, CHAT, PCDHGA12, MAGEC1, AMOTL2,
DHRS13, DLGAP1, XDH, BTRC, SLC38A7, TMEM158, ETNPPL, PDGFA, TACC3, TCOF1, USP11, EXT2, KCNK17, SUGCT, MOSPD3, RORA, HAL, MLF2, FANCC, GJC3, MADD, RBPMS2, CDK5, ZNF420, YPEL4,
ZPBP, CPEB2, ADRA1B, ADH7, DGKG, CD8B, SMNDC1, BIRC3, SYT13, KHDC1, CFAP206, SOX6, ZP3, ICAM1, AKIP1, CDHR5, CDH16, ITGA2B, BAIAP2, BANK1, ETFA, IL17RD, SERPINE3, KIFC1, NEMP1,
CCDC91, TNKS2, MNAT1, RAB5C, OR5P2, LINC01565, TPD52L2, RBBP8NL, KLK8, NTNG2, TNK1, TMX2, TMPRSS11B, STMN1, SIGLEC11, PCDHB11, TCEAL5, RSPH3, MEF2C, CSNK2B, DNAJB2, CRTC1, BHLHA9, VPS41, OR12D2,
NR6A1, MAN2C1, PSG3
